Salicylic acid_C-33 A
Homo sapiens, Harmonizome dataset Tahoe Therapeutics Tahoe 100M Perturbation Atlas

Salicylic acid perturbation in C-33 A cell line (Tahoe Therapeutics)

Set type: drug perturbation
Association: gene-drug perturbation associations by differential expression of gene following drug perturbation
Measurement: gene expression by RNA-seq

Increased expression (100):
NEBL CTNNA2 SLIT2 UBR5 TENM3 ZNF608 GBE1 RERE IMMP2L SMYD3 CTNNA3 AGAP1 DENND1A PRKDC CABIN1 HSPA8 ZNF638 FMNL2 HNRNPA2B1 RCC1 TTC28 DST WLS KMT2C EIF4G3
ERBB4 ENO1 UBE3C HNRNPH1 PITPNC1 NFIA TRIO ARHGAP32 SMG1 AUTS2 USP34 SYNE2 PCM1 MLLT10 HSP90B1 USP9X NSD2 INTS6 PTK2 ANKRD36 GYS1 TBL1X ERO1A SRRM2 MACF1
PPP6R3 HELZ SPATS2 CNOT1 LRBA HUWE1 DYNC1H1 RBFOX2 TBC1D5 EEF1A1 PRKCE HNRNPA1 UBR4 MKI67 TEAD1 DSCAM COL5A2 CENPF CKAP5 RPL3 ASAP1 VCL ZCCHC7 MYH10 TAF15
ERC1 HSP90AB1 EEF2 RNASE12 OGA JARID2 SIK3 EIF4B RRM2 FAM193A TNRC18 EIF4G2 TBCD WNK1 HNRNPUL2 ASPH ADARB1 BABAM2 SNX14 KDM2A PTPRG SFPQ BNC2 GNPDA1 CANX

Decreased expression (100):
SEMA3D, ZFP36L1, GAPDH, RPS6, TMSB10, CADM2, IFI6, SCD, RPL12, RAP1B, EGR1, STAT1, PABPC1, PTMA, RPL34, SLF1, NR2F1, TMEM41B, GRID2, B2M, RAD51B, SOX2, RPS24, RPS19, RPS21,
RPL36A, RPLP1, RPS8, RPL26, MAP3K14, RPS12, RPS5, TUBB, RPL9, RPL18, NFE2L2, NR5A2, JMJD1C, VIM, TPT1, MYL12B, ARL6IP1, PFN1, RPL11, RPS4X, ALDH7A1, RPL37A, H1-0, MYL12A, NOP58,
MAP3K2, ACTG1, RPLP0, PSMA7, STAT3, RPL17-C18orf32, RPL36, DDX5, NUCKS1, GNAS, CASK, RPL32, RPL27A, ZNFX1, PDE4D, FAM162A, HHIP, NAP1L1, RBM25, CALD1, ISG15, HMGB1, RAB7A, RPLP2, TPI1,
RTN4, ARB2A, RACK1, WDR45B, RPL19, S100A9, TOX, RPS25, CBX3, RPS23, FTL, RPL30, KHDRBS1, RPL31, RPS13, TJP1, RPS28, ATP5F1E, RPL35, EIF1, RPL35A, RPS27A, TMEM123, RPS27, HELZ2
